Set: OVOL2 OE MOUSE GSE55074 CREEDSID GENE 2603
Species: Mus musculus
Database: Enrichr library TF Perturbations Followed by Expression
Study: GSE55074
Set type: genes differentially expressed after knockdown, knockout, mutation or overexpression of the named gene
Resource: http://www.ncbi.nlm.nih.gov/geo/

Up-regulated or higher (310):
Pex16 Ckm Defb1 Tst Tnnc2 Tcn2 Atp5f1d Casq1 Lce3c Fah Col1a1 Aqp1 Sparcl1 Idh3g Psap Ndufs7 Lgmn Esyt1 Dgat2 Ly6e Akt2 Acss2 Sod1 Dcn Ttn
Nid1 Efemp2 Kcnk3 Apobec2 Lpin1 Gsn Insig1 Gpd1 Tmem120a Neb Mgst1 Mmp2 Sik2 Pdk2 Atp5pd Tnnt3 Mcee Ndufb9 Ndufa10 Fcgrt Lgals9 Tppp3 Srebf1 Sdhc Fxyd1
Atp5mf Sdhd Apoe Dgat1 Laptm5 Scarna17 Glul Rras Pygm Aplp2 Ctsb Plxnd1 Cyc1 Hspg2 Capns1 Pgam1 Aco1 Slc3a2 Bsg Lpcat3 C3 Slc27a1 Rpl39 Fasn Fastk
Grina Pnpla2 Gpx4 Ech1 Tmbim6 Ypel3 Lgals3bp Eif3f Ppp2r1a Atp1a2 Plpp3 Pigq Crat Acaa2 Prxl2a Gstz1 Coq8a Slc1a5 Atp5f1b Ovol2 Il5 Ndufb6 Tpsab1 Gstp1 Rpl41
Echs1 Slc2a4 Alas2 Etfb Adipoq Hcar1 Nnmt Efemp1 Mall Aoc3 Sdha Mybpc1 Ndufab1 H1f2 Fmo1 Acsl1 Ndrg2 Ndufb4 Gpx3 mt-Co2 Cpt1b Acta1 Lpl Gapdh Cldn6
Sh2b2 Nop53 Bcat2 Pparg Eef2 Plagl1 Egln3 Cox8a Tpi1 Col1a2 Pgm2 Atp2a1 Pcolce Cox5b Ndufs2 Fdft1 Mknk2 Rhoj Cidea Ndufv1 Mrpl34 Slc25a11 Plod3 Igfbp4 Mcrip2
Myoz1 Plod1 Aco2 Pld3 Fhl1 Prkaca Agpat2 Plin2 Acadm Grhpr Letmd1 Mgll Cat Idh3a Btbd19 Mfap5 Snord82 Bscl2 Ndufs3 Gyg1 Krt6a Krt6b Cdkn1c Aldh6a1 Cox4i1
Ptges Cav1 Snora52 Fn1 Acadl Mmd Krt8 Krt80 Cdo1 Ndnf Rmrp Chpt1 Bgn Krt77 Alas1 Ndufc2 Ndufa6 Slc16a3 Dlst Thrsp Des Rpl36 C1qb Htra3 Sprr2d
Rhoc Myh8 Agpat3 Acy3 Acacb Dhrs3 Plin4 Slc36a2 Tpsb2 Bnip3 Rpl15 Ifi27 Angptl2 Hadha Ifitm3 Ssr2 Krt16 Cfd Cox6a1 Islr COX8BP Cdh5 Lgals12 Ak1 Reep6
B2m Myl1 Acox1 Plin1 Abca1 Alad Fabp4 Cluh Sod2 Pck1 Cox6b1 Aldoa Mdh2 Gamt Srgn Eno3 Grn Col6a1 Ifitm2 Ndufb11 Dag1 Acads Tpm2 Chchd10 Retn
Serpinf1 Cd81 Tshr Adhfe1 Susd2 Cd93 Apoc1 Prelp Ogdh Adipor2 Coq9 Cebpa Lce3b Lipe Pdhb Cd34 Tmem176b Ehd1 Cycs Actn2 Cox7a1 Slc25a10 Scand1 Fgfrl1 Acot2
Eno1 Hspb6 Oxa1l Cdkn1a Myl4 Atp5f1c Krt17 S100a1 Sostdc1 Slc25a1 Mrap Ndufs8 Dbi Eif4ebp1 Ap2s1 Sdhb Mfn2 Mest Pgd Agt C1qc Klhl41 Mymk Uqcrc1 Cidec
Cpt2 Hadh Samm50 Eci1 Cd36 Scarb1 Idh3b Aqp7 Bckdhb Acta2

Down-regulated or lower (229):
Rad23b, Vcp, Them5, Cpa4, Snrpb, H4c2, Stard10, Krt14, Ptch2, Pkp1, Smpd3, Eef1a1, Ppl, Mat2a, Lgals7, Cers3, Pa2g4, S100a16, ADH1A, Ctnnb1, Dsc3, Irx4, Dynll1, Apoa1, Aqp3,
H4c3, Rpl6, Moxd1, Perp, Npl, Mcm5, Hmgn2, Lce6a, H2az1, Acer1, Rpl23, Stmn1, Actn4, Aurkb, Lrrc15, Il36g, Sts, Prdm1, Krt1, Ywhae, Rpl10a, Cdk2ap1, Ccnb2, Sf3b3, Ostc,
Flna, Tubb4b, Srsf2, MT2A, Uck2, H3c2, Serpinb12, Tuba1b, Rps26, Emp2, Cxcl14, Gltp, Gjb3, Jpt2, Ppia, Glrx, Dsc1, Tgm3, Sprr1a, Prss8, Macroh2a2, Sox18, Lhx2, Lypd5, Fabp5,
Cct3, Ldlrad3, Mcm6, Srpk1, Elob, Actl6a, Dmkn, Rbm3, Lrrc28, URAHP, Apcdd1, Arl1, Krt5, Smpd1, Trex2, Krtdap, Dct, Klk10, Bzw1, Pdgfa, Psapl1, Blmh, Psca, Anxa2, Mboat2,
Krt13, Tuba4a, Gjb2, Fam168b, Rbp2, Cct6a, Gsto1, Rab25, Hdlbp, Twist2, H4c9, Cdh3, H2az2, H2ac25, Crct1, Calml3, Phlda2, Ncbp1, Afp, Tbx1, Eif4a1, Ivl, Abca12, Apoa4, H4c1,
Cd24a, Aloxe3, Ran, Srm, Rps20, Trim29, CKMT1A, Tdh, Ckb, Loricrin, Coxfa4l2, Fxyd3, Pltp, H2ac7, Lce1e, H3c11, Dgka, Tgm1, Erh, H2ac21, Rpl7, Cnbp, Rps17, Nono, Ranbp1,
Lsm12, Xist, Large2, Tuba1c, Dkk1, Krt10, Ccnd2, Actr2, Flg2, H3c10, Cdsn, Sdc1, Rps23, Krt15, Sumo2, Sbsn, Nop56, Bpifc, Krt25, Tmem54, Lce1b, Alb, Cavin3, Nt5dc2, Elavl1,
Slc34a2, Dnmt1, Hnrnpa1, Lmo4, Mlec, Asprv1, Coro1c, Cdca7, Cnfn, Rps4x, Hrnr, Tlcd3a, H3c3, Wif1, Lce1c, Wdr83os, Mafb, Lgals3, Rps7, Cntfr, Il36a, Septin11, Lef1, Rpl36a, Gja1,
S100a11, Snrpd3, Sfn, Pmp22, Ptma, Dsp, Krt71, Prep, Ly6d, Kprp, Banf1, Alox12b, H4c4, Cd44, H3c6, Crabp1, H3f3b, Ptch1, Rpl26, Uba1, Sdr42e1, Fmo2, Lypd3, Tuba8, Ly6g6c,
Kpna2, Atp5if1, Dynlrb1, Far2
